Organism: Homo sapiens
Source: Enrichr library LINCS L1000 Chem Pert Consensus Sigs
Set type: genes differentially expressed after treatment with a drug or compound
Resource: https://maayanlab.cloud/sigcom-lincs/#/Download

Up-regulated or higher (247):
SULT1C2, HLA-DQA1, FXYD3, TRIM29, SCGB1A1, SFTPC, MAP9, NDE1, PTPN13, KHDRBS3, LSAMP, MTMR11, GEM, ZC3HAV1, CDIPT, SKA1, XPO7, DHCR7, SLC35A2, MATN2, SPRY4, ELAC2, CCL21, FABP4, NUP85,
GPALPP1, RGS5, IGFBP2, STK10, DHCR24, KIF20A, CTSH, TIMM17B, SLCO4C1, SPP1, DSC3, CORO2A, DYNLT1, RBBP8, OBSL1, FBXO11, ABCA3, SREK1IP1, OXTR, SPINK1, CFB, STIMATE, SPRY1, ME1, GJA1,
GABRP, NDUFS8, BAG3, EIF3G, SLBP, PPP1R16B, LAMB3, USP9Y, BPIFA1, SPON2, EZR, SHCBP1, VCL, GLUL, RPS6KA3, AQP3, SLPI, PTPRZ1, ZBTB16, TBXA2R, CH25H, CALCA, QPRT, STAP2, CCND2,
SLC6A15, PQBP1, ISL1, RBP1, KRT5, FBXO21, GAL, PKP1, RRM1, RAP2A, AKR1C1, DENND1B, C7, WFS1, CDS1, HS3ST3A1, MECOM, TUBG1, UCHL1, KCNF1, LIMS1, C2CD2, RBPMS, NLGN4X, SH3YL1,
USP7, TACSTD2, HGF, CTNNAL1, PTH2R, DKK1, MYH11, TCN1, STK26, CNOT4, HIGD2A, RBFA, FERMT1, KRT6A, HOMER1, RET, CRABP2, SSBP2, KRT14, FAM169A, ADCY9, RAD9A, BRD3OS, CFI, KRT13,
NSDHL, KRT23, LSM5, ATP1A1, ATP5PD, IMPA2, STAT3, TUBGCP3, SLC29A2, DNAJA3, EPB41L1, TENT5A, G0S2, FJX1, GNA15, KIF23, KPNB1, PAK1, SLC34A2, GLDC, COL3A1, SPAG5, HSPA4L, BRCC3, PRSS12,
C4BPA, MRPS30, HMGCS1, PLA2G12A, DDX3Y, CALML4, EIF5B, CRISP3, SIGMAR1, PPL, SERPINB4, VPREB1, PI3, MGP, PPP2R2B, NLGN4Y, MAOA, CDC7, RASL12, ANXA3, TIMM9, SFTPA2, OXA1L, SLC6A14, ALOX5,
MAOB, RBM38, SLC3A1, DSPP, MSLN, TRIM14, NDNF, LAMA3, POLR3K, ZNF512B, DTX4, OLFM4, SGK1, WT1, CRYBG1, SERPINA1, EIF1AY, SERPINF1, BFAR, NSG1, SFTPB, C3, CTSE, PTN, IL20RA,
CLCC1, CX3CR1, RAB29, KAZN, CXCL2, KANK2, POLR3G, CYP4B1, MPZL2, USP13, CCNB1, S100A8, CDT1, RPS4Y1, ACE2, ADIRF, KDM5D, NPY1R, TIMP4, TBX2, GAB2, DMBT1, GPX2, ATMIN, SFTPD,
ORC1, CYFIP2, CXCL14, JMJD6, SERPINB5, CHPT1, SYBU, PLEKHA5, SPRR3, TFPI, PSMD11, KRT1, E2F2, PRPF4, SNRPA, INSR, NR2F2, FGG, DAXX, ACOX1, AKR1C2, AREG

Down-regulated or lower (247):
ABCC5, ACKR3, ACTC1, ACTN2, ADA2, ADAM12, ADAMDEC1, AGL, AGR2, AK4, ALDH1A1, ANKRD28, ANXA1, AP1S2, APLP1, APOBEC3B, APOL6, ARL4A, ATM, ATP10A, ATP2A3, ATP2B2, ATP6V1D, ATP8A1, ATXN1,
AXL, BBC3, BCL2A1, BHLHE40, C1QTNF3, CA11, CA14, CAMTA1, CASD1, CASP10, CCR1, CCR5, CD38, CD3D, CD40, CD48, CD52, CD79A, CD86, CD8A, CD9, CDC20, CGGBP1, CHGB, CHMP5,
CILP, CITED2, CKB, CLDND1, CLEC2B, CNN3, COL9A2, COMMD3, CRIP1, CRYAB, CRYBG3, CSAD, CSF1, CTSS, CTSZ, CXCL10, CXCL11, CXCL13, CXCL5, CXCL9, DAZAP2, DCT, DDX3X, DEPTOR, DHRS9,
DLK1, DMXL2, DNAJC12, DOCK4, EFHD1, EMP3, ENO2, ENO3, ENPP1, ENPP2, EREG, EVI2A, FAM13A, FBN1, FEZ1, FKBP11, FYB1, GALNT1, GALNT12, GASK1B, GATAD1, GATM, GFAP, GLIPR1, GLUD1,
GLUD2, GNG11, GOLGA8A, GOLT1B, GPX1, GSAP, GZMA, GZMK, HES1, HLA-DMB, HLF, HLTF, HMGB2, HNMT, HNRNPL, HSPG2, HTRA1, ID1, IFI44, IFI44L, IFI6, IFITM3, IGFBP3, IKBKE, IKZF1,
IL2RB, IMPA1, INA, INHBA, IRF1, ISG15, ITFG1, ITGAE, JAM3, KCNJ2, KLF9, KRT7, KRT8, KYNU, LGALS1, LGR4, LMCD1, LMNA, LPXN, LRRC15, LRRN3, LY96, MAL, MARCKS, MCOLN1,
MCTP1, MDFIC, MFAP5, MICAL2, MLPH, MMD, MMP11, MXRA8, MYCN, MYO5C, MYRF, NAP1L3, NAV3, NCAM1, NEDD9, NID2, NLRP2, NR3C1, NRCAM, NUPR1, OARD1, P4HA1, PALLD, PAN2, PCSK6,
PDE4DIP, PDK4, PDLIM3, PEG3, PFKL, PHYH, PLA2G7, PLAU, PLK2, PLOD2, PLP1, PLPP3, PMP22, PON3, PPP1R3C, PRKACB, PRR7, PRSS21, PSAP, PSD3, PSMB9, PTP4A1, PXDC1, QDPR, QKI,
RASGRP1, RBP4, RCAN1, RCBTB2, RFK, RHOB, RHOBTB3, RTN3, SAMD4A, SC5D, SCARB2, SCG5, SDC2, SERTAD2, SGPP1, SHTN1, SINHCAF, SLAMF7, SMC1A, SNAP25, SNX10, SRC, STAT4, STMN2, TARBP1,
TBC1D9, TCEAL9, TF, TFF1, TGFB1, TMEM14A, TMEM14B, TNS3, TOX3, TPCN1, TPD52, TSPAN31, TSPAN4, TSPO, UBE2C, UGP2, VOPP1, VPS37B, WIPF1, ZIC1, ZNF586, ZSCAN18

Gene set: Nalmefene
